Organism: Homo sapiens
Source: Enrichr library RNAseq Automatic GEO Signatures Human
Set type: genes differentially expressed between conditions of a GEO RNA-seq study

Up-regulated or higher (250):
SNAI2, RAD1, SCYL2, NSA2, TMTC1, CLOCK, NUP155, ATAD2, FSTL1, NEMP1, NPTX1, EFHD1, FKBP9, RAD54B, GMPR, GRIN3A, SFSWAP, SIGMAR1, WDHD1, PSMG2, PCNP, TEAD1, AP3M2, POGK, SEC61B,
SMC1A, POLQ, CTR9, TMT1A, PTMAP5, KIF15, BLM, TRIM35, DCTN5, KCNC4, TICRR, RUMY4, MRPL11, TNC, DYNLT1, APOLD1, RB1, ARL1, CENPI, ANKIB1, MKI67, PPDPF, ERI2, PNRC2, CDC6,
ALCAM, ZNF789, CAST, PMEPA1, LRP11, CENPN, LIN9, ANGPTL4, RUMY3, MCM10, ELL2, NEMF, ATP6V0E1, SLC25A33, KLHL42, GOT1, NAMPT, GPC4, DEPDC1, DOCK8, CDC42, FANCI, RAD54L, PABPC4, NCAPG2,
DHRS2, SLC47A1, PTK2B, CCDC150P1, BRCA1, KRT19, HNRNPA0, TLCD3B, ZNF704, RNF10, MAD2L1, ALDH3A2, MTFR1L, PIGP, INMT, CPAP, CCNA2, AGFG2, CSRNP2, LIN52, C9orf40, CROT, NTAN1, SFXN1, CCNE2,
PFKFB3, EPB41, SUDS3, EGFR, SMC2, LMNB2, BCL2L11, CAMK2D, MANF, CCSAP, SEC24A, FADS1, SLC47A2, RIMS3, FGFR1, CNOT6, GNAI2, FIRRM, ACOT7, PNMA2, FAM120AOS, SLC17A7, CLSPN, LAMA3, MGME1,
RFC5, DUSP3, ACTR3, NKX3-1, ZNF318, HSPB6, RGS2, LPGAT1, STEAP2, CDK1, ZNF519, PLPP1, KIF18B, ARHGEF6, PRICKLE2, AR, CLDND1, GABARAP, KLF11, ZBTB16, MAML1, DLX1, ZMIZ1, DCAF12, NXPE3,
EXOSC1, MAP1B, TOP2A, TMEM14C, FBXW11, RPP14, UNC5B, SPATA33, SENP1, COX15, MASTL, YBX3, TMPRSS2, ARHGAP19, NUF2, MARCKS, FKBP5, TTL, HOOK1, STEAP1, PTDSS1, TMEM64, PLA2G7, KNTC1, SS18,
RPRD1B, KDM4A, AKAP12, PTMA, PTPRA, DHFR, HPGD, PRXL2C, TMCC3, EFEMP1, RRM1, TMEM60, STIL, POGLUT3, NEDD4L, GNL2, USP7, BARD1, KNSTRN, ALDH6A1, MINDY4, CIT, REEP4, NFATC3, GHRHR,
PLXND1, SLC38A4, SSR1, NUP54, TMEM143, KIF11, ARHGEF10, TRGC1, MYO1D, RRM2, PTCH1, CTC-432M15.3, MIS18A, TMPO, MAOA, AC011043.1, TRMT112, LPAR3, DNMT3A, SMPDL3A, TBC1D1, TMEM123, NME4, PBK, PDCD4,
SRPK1, ARHGEF37, BRIP1, ZDHHC5, SRRM4, CLIP2, CEP63, SGO1, ESR1, GNPDA1, MDC1, GHR, TTK, FAM222B, TMX4, ZNF217, POU2AF3, OSTC, AMBRA1, AUNIP, COPS7B, HSPA5, PTPRB, PCNA, SLCO2A1

Down-regulated or lower (250):
SPRYD3, DYRK1B, SLC30A10, MAN2A2, TNK2, H2AC25, COL5A2, HABP4, MAL2, ELAPOR1, NCOA3, BSCL2, PLAAT3, RAB17, PLA2G4A, SYTL2, TMEM45B, ATOSB, IL17RC, ULK1, EVX1, SSH3, LAD1, PERP, EFNB2,
CTTNBP2, ERBB3, STAP2, CLTB, PLEKHA7, FGFR3, CHRNE, ENPP4, JUND, MXRA8, ZFTA, TNFRSF19, FOXP4, SLC26A11, PCNX3, CCN3, PRMT6, GPX1, TP53INP1, TSTD1, NHSL3, ITGA3, BAMBI, ZDHHC18, GTF2IP1,
MESP1, ULK3, TRIB1, NDUFB4, SYNGR2, ACADVL, MAP1S, MAPKAPK3, CDIPT, APCDD1, RNF11, PODXL2, ERGIC1, POMGNT1, COL9A3, PGAP6, SAT1, PPP1R3B, IER2, TAX1BP1, PPFIA2, CYSTM1, PEG10, RP11-40A7.2, STK40,
LRSAM1, SYT7, SPHK2, LRFN4, TTC39A, TSPAN12, BPNT1, ACP3, DNALI1, STK26, MESD, ROBO1, EPHB3, ENTPD6, GANAB, SGSM3, KCNJ3, PDLIM2, SLC43A2, TSPAN15, TM7SF2, NKPD1, PTRH1, PCDH19, CREBL2,
SLC5A6, CEMIP, ELMO3, MEX3D, ZCCHC24, RHPN1, VGLL4, ID1, BASP1, BCL9, MNT, MYH14, H2BC21, ZBTB7A, MAN2B1, SLC75A1, ZSWIM4, GADD45G, TLL1, EFNA3, ALOX15, TET3, RHOC, ZDHHC16, PEX11A,
PLA2G4F, SLC17A5, ZFYVE21, JUNB, HID1, AGO1, TLE5, LZTR1, RALGAPA2, ZCCHC3, TSPAN1, NR1H2, EMC6, JUP, PRR36, CEMIP2, SCHIP1, QSOX1, LIMA1, GAB2, SH2B1, PHLDB3, EEF1A2, KCND2, GALNT3,
ZFP36L1, NOTCH3, DDIT4L, FAM162A, CLDN4, LRRC56, SLCO5A1, CHRM3, WDR45, ABHD14B, S100A11, RIT1, TRPM4, CACFD1, RAB11FIP4, PBXIP1, ZNF385A, SYT4, WWP2, EEIG1, SH3GLB2, SHC4, ATP1B1, H2AC19, COL14A1,
NADK, ACE, STX12, EID1, GATA2, DDN, PNPLA7, APPL2, HGF, SI, RWDD2A, GMIP, KRT8, RSPH1, TPM4, MAPRE2, LLGL2, CHST2, SIX2, TJP2, NCAM2, OSBPL5, LRP10, DGKA, PNCK,
KDM2A, ARHGAP32, OGFR, MTSS2, TRPS1, GSTT1, DENND5A, B4GALNT3, GYS1, PLXNB3, ADAM15, ABTB1, MICAL1, TULP4, DCUN1D3, BICDL2, CHFR, RNF208, TUFT1, LXN, GPR35, EFNA1, SLC60A1, DBN1, BICD2,
NPDC1, ZNF827, TMEM265, TMEM238, ENPP5, TMC4, MAFF, PHF12, HMGCS2, FAM234B, HOXC12, INPP5A, NECTIN4, MANSC1, CAMK1, CACNA1D, SDC4, PPP2R2A, PCBP4, LRATD1, MOAP1, AMPD2, ATP2B1, ZFP36L2, NAPRT

Set: Crispr-Engineered Ar-V Parp Sensitivities GSE126306 1
Study: GSE126306
